Organism: Homo sapiens
Source: ChEA3 benchmark signatures
Content: genes that go up after a single transcription factor is knocked out, knocked down or overexpressed (GEO study)

Genes (208):
ANXA5, AKR1B1, MZT2A, RPL38, BATF3, RPL30, SF3B5, RPLP1, MCM6, IL32, ID2, TXNDC17, EIF3L, ANXA2, PSMB4, SNHG29, HLA-B, LGALS3, COX7B, PHPT1, S100A4, PPP1CA, CFL1, ZFAS1, RPS25,
DCXR, BSG, NDUFB1, RPL26L1, ATP5MK, LSP1, RPL36, RPS29, MIF, DCTN3, TOMM7, PFDN5, RPL29, COX6C, RPSA, RPL36A, EIF3F, TPRG1, SLC75A1, COX6A1, MMADHC, ZNF593, GNG5, RPS27L, RPS8,
RPS5, RPS9, ATP5MC2, RPL32, EDN2, NFKBIZ, COXFA4, UBA52, HLA-G, CIAO2B, BANF1, PFN1, HLA-C, UBL5, RPL4, RPLP0P6, ATP5MC1, NEDD8, RPS26, LGALS1, PSME1, NAXE, EPB41L4A-AS1, RPL13AP6, ATP5PF,
RPL7A, CHCHD2, NDUFA13, CD70, GPI, RPL23, RPL3, UQCRC1, PTP4A3, RPL22, CYC1, RPS20, SNX7, JTB, COX6B1, ATOX1, RPL9, ATP5F1D, RPA3, GPX4, MRPL37, SNHG19, APRT, TSPO, RPL11,
SNHG6, RPL34, IL15, RPS27, MT-CO2, SLC25A6, NDUFA11, GTF3A, RPLP2, NDUFA1, TMSB4X, HSPB1, FAU, RPL35A, MIR4435-2HG, BCHE, H4C3, RPL17, AP3S1, RPS6, COX7A2, RPS14P3, ZBED2, RPLP0, RPS7,
TMSB10, PCLO, CRIP1, PSMB3, SNRPD2, CHCHD10, PCNA, GSTO1, TNFRSF18, COX8A, UQCR10, PRELID1, ECHS1, LSM7, MT-ATP6, RPS17, NDUFB11, NME1, RPS12, SEC31B, SNHG16, EEF2, OST4, FTH1, MCRIP2,
RPL10A, TMA7, GAS5, BEX3, OAZ1, TSPAN13, COX4I1, RPS3A, NME4, RPS16, ROMO1, SLC25A3, RPS11, PLP2, NHP2, TAGLN2, COX7C, CCR7, FTH1P5, STUB1, ACTG1, ELOB, RPS4Y1, NCK2, RPL10,
ATRAID, NME1-NME2, EIF3K, RPL19, UQCR11, RPL18AP3, CHAC2, RPL8, PRDX6, HMGN2, MYL6B, COX5B, RPS19, RPS4X, SELENOW, TUBA1A, RPL31, CUTA, EEF1G, DDX41, RAP1A, MIR155HG, MPC2, UQCRQ, ATP5PD,
NDUFA3, RPL13, S100A6, RPL13A, P2RX5, SSR4, UQCRH, PRDX2

Experiment: NR2C2 KD HUMAN GSE16219 CREEDSID GENE 2628 UP
